# PGAP4

Organism: Homo sapiens
Source: CM4AI KOLF21J CRISPRi Gene Perturbation Atlas, Harmonizome

Up-regulated genes (245):
ACADM, ACP4, ADGRG1, ADGRG4, AIPL1, ANAPC2, APOD, APOL4, APOL6, ARHGEF10, ARHGEF12, ARSH, ATXN7, B3GNT8, BEST3, BLVRB, C1QTNF9B, C5orf46, CACNG2, CALML6, CAPN9, CAPSL, CD6, CD80, CD86,
CDK5RAP3, CH25H, CHRNA1, CIMAP1D, CIROZ, CKAP5, CLIC5, CNTNAP4, COPS7B, CORO6, CREG2, CREM, CRYBA1, CTAGE9, CTSL, CTXN3, CYSLTR1, DEFB131B, DEFB134, DES, DLX3, DLX4, DRC5, DRD2, DYNC1I1,
ELOA2, ERAP2, ESR1, EXOC3L4, FAM177B, FAM216B, FAM229A, FCN3, FGF7, FGL2, FGR, FOXG1, FOXJ2, FSHR, FSIP2, FXYD3, GABRA6, GARIN1A, GARIN5B, GCOM1, GDF6, GIPC3, GIPR, GJB1, GJB5,
GNAT1, GOLGA6B, GOLGA8R, GPR55, GPR75, GPRC5A, GREP1, GRIN3B, GRP, GSTA2, GYPB, HECW1, HES3, HNF4A, HSD17B8, HTR1B, HTRA3, IGFL3, KCNE1, KCNH7, KCNIP4, KCNV1, KDM3A, KHDRBS2, KIF12,
KLK4, KRT86, L3MBTL1, LEMD2, LMOD2, LOC114841035, LRRC10B, LRRC19, LRTM2, LTB, LVRN, MAMLD1, MAP4K3, MBNL1, METTL16, MFSD6L, MGAM, MOSPD2, MSMP, MT4, MTRF1L, MUCL3, MYEOV, MYL10, MZB1,
NACC2, NAV1, NOTCH4, NPIPB15, NUDT15, NUP133, NWD2, NXNL1, OLIG1, OR2B6, OR51M1, OR52A5, OR5H14, OTOP2, OTUD6A, OTX1, PABPC1L2B, PADI1, PARP3, PAX6, PAX7, PCDH20, PCDHB9, PCDHGB2, PDZRN4,
PENK, PGA5, PGC, PITPNM2, PKIG, PKP4, PLA1A, PLAAT2, PLGLB1, PNLIPRP3, PNMA5, PNOC, PNPLA1, PPP1R14C, PRAM1, PRICKLE4, PRSS36, PSORS1C2, PTCRA, PTH, PZP, RAB5B, RACGAP1, RANBP6, RARRES1,
RBPMS2, RELT, RFX2, RNASEL, RNF168, RNF32, RSPH1, SAMD4B, SAMD7, SAP25, SEL1L2, SEMA4G, SERPINB8, SGCD, SHE, SIGLEC15, SLC25A38, SLC41A2, SLC45A2, SLC6A13, SMCO3, SMCO4, SMIM7, SPACA5, SPACA9,
SPESP1, SPI1, SPINT4, SPMIP1, SPOCK2, SPP2, SRD5A2, SSTR3, ST6GALNAC2, SYCP2, SYDE2, TAB2, TAS2R60, TBX3, TCP11L1, TDRD1, TECTB, TFAP2A, TG, TLNRD1, TMA16, TMEM151A, TMEM176B, TMEM225B, TPTE,
TRAF3IP3, TSPAN19, TTLL13, UBE2L5, UBE2U, UGT2B7, UNC13C, UPK3A, UQCC6, VLDLR, WNT2, XCL1, ZDHHC3, ZMYM5, ZMYND15, ZNF106, ZNF575, ZNF628, ZNFX1, ZPLD1
